Organism: Homo sapiens
Source: Harmonizome dataset Carcinogenome Chemical Perturbation Carcinogenicity Signatures
Set type: small molecule perturbation
Association: gene-small molecule perturbation associations by differential expression of gene following small molecule perturbation
Measurement: gene expression by L1000 assay

Increased expression (1000):
HMOX1, HSPA1A, RELB, NLRP4, P4HA2, DNAJB2, GADD45B, TXNRD1, PMAIP1, CSRNP2, COMP, HSPA6, CADM1, DNMT3A, TIMP2, SQSTM1, GOLT1B, EGR1, TICAM1, TRIB1, FOS, ETS1, CIRSR, HYOU1, ISG20,
DNAJB9, GPATCH2L, TP53BP2, HSPA1B, GFOD1, ARHGEF2, PPP1R15A, LIN37, ATF3, ITFG1, ZFPM2, CLDN14, FICD, PFKFB3, ACKR3, CHAC1, HBA1, DYRK3, CCNA1, ANKRD37, IGFBP3, RAP1GAP, CCL3L3, LOC128125814, GSDMB,
MAMLD1, PTPN21, COL11A1, ZFP36, TERT, MMP2, RFX3, DUSP8, UGDH, ABL2, CLEC5A, GCC1, MAPK7, RPA4, DCAF13, TREX2, KDM6B, AP1G1, JCAD, STX5, AARS1, TEX14, CXCL3, PLAC1, GLRX,
NFKBIE, MACO1, H2BC3, PPEF1, ZNF821, PSORS1C1, ADORA2A, SPIN2A, FBXL12, MOB3B, PWWP3A, AOC2, PLA2G2F, PAF1, CHIC2, USH2A, BET1L, ZNF667, EFR3B, RMC1, MYL4, IFNA2, DGKI, SEMA3E, TUBB2B,
C6orf89, CHRNB4, PPP1R13B, TTBK2, CNKSR2, PCDHB8, GRIK4, SYNDIG1, WASHC5, ATG101, MAFG, LARP6, KLK14, STON1-GTF2A1L, ARC, DOT1L, TCIRG1, DIPK2B, BTG1, AANAT, IMPG2, CXCL2, OMP, GPR50, ANKS1B,
EGFL6, KCNA1, ZNF154, UBQLN3, ZNF232, GMEB2, SPSB1, ALOXE3, ZNF682, TRIM49D2, RHAG, SPOCK3, LUC7L, BTG4, NFKBIB, OMD, PRDM9, RAPSN, ZNF423, TNFSF18, PTK2B, PCDHGA11, DGKB, AGPAT4, MMP25,
RUNX1T1, CNGA3, ZNF235, ICAM5, IFRD1, RUSC2, OR2S2, TRIM49B, CDK3, TESK1, SH3BP5, CYSLTR1, STIMATE, RFX4, WNT6, LINC02854, ZNF549, SPTLC3, GTPBP10, ACVRL1, MYCT1, AJAP1, SEC14L5, ZXDA, ALAS1,
PALM, GUCY2F, HAPLN2, TMEM143, H2BC21, ZNF345, YOD1, PRH1-TAS2R14, ADAMTS6, ZNF385D, OR10H3, KERA, ANO2, JADE3, RGS9BP, ZNF34, ZBTB17, PAX4, PTGDR2, AMELX, H2BC17, AGTR2, PDE6H, DNAI4, RFPL1,
AIPL1, LRCH1, IMPG1, CFAP43, MLLT1, BMP2, THAP9, TOP3B, TF, CRELD2, SYNGR4, PITPNM3, CNMD, PCDHA2, FSCN2, GALR2, PRAMEF10, AFF4, SPDEF, SSX1, ADAM2, MMP10, ZXDB, SOX14, AMH,
RRAGC, COL9A2, RAD51B, PPP4R4, NACAD, MAGEB3, RBM22, TREH, GRIN2A, TNFRSF11A, CLK3, PHKG2, OR1E1, CRB1, ZFYVE26, ZNF471, GYPE, IL12B, SLC28A3, ARMCX5-GPRASP2, TEX12, TSPO2, P2RX3, MSX2, ARID3A,
EHD1, FSHR, HOXB8, CCT8L2, NPBWR2, RNF103, TAF4B, TCP10L, KCND1, ARSA, ZNF548, HSD17B6, TBCEL, NEUROG2, NMUR1, EMILIN2, CDK11A, CD83, GPR63, MAGIX, CREB5, IFNA8, GHR, ANKRD11, EGF,
MAG, TPO, HBZ, PAX8, TAS2R10, RND1, ESM1, ALK, ZNF257, C5AR2, RASGRP3, DNAJB1, POLI, LHCGR, SAGE1, MAGEC3, BDH1, RPS6KA6, FRMPD1, BAMBI, PCDHA6, IFNW1, ZNF586, RHOG, CABP5,
P2RY4, MYLK3, NPHP1, ZNF835, DUSP21, EIF2AK3, GPR75, TAS2R13, PPFIA4, ZNF780B, CCR9, WRNIP1, CLIP3, TRAPPC6A, TACR3, NHERF4, ZNF674, CHST5, ABCD2, LRIT1, RGCC, MLNR, LGMN, CDPF1, ADTRP,
ADRA1B, RAB40A, RAG2, FGF23, SPATA2L, NMBR, MYEF2, RNF25, STX4, PCK2, ZNF80, GID4, LOC124907012, PPARA, SCN8A, STK10, RPE65, OR10J1, NFKB2, COL8A2, SPATA17, NUCB2, HSD17B1, FGF18, IFNA16,
ONECUT1, CETN1, COLEC10, ZNF701, PHEX, EMX1, IER5, RALA, SLC1A7, THPO, RHD, IL26, H2BC6, DLGAP4, GLRA3, CEP41, ZNF492, ZBTB10, TBC1D17, CSF2, TEC, CCDC177, CHRNB3, CNOT4, ADAMTS20,
ANP32D, RHCE, GPR32, CSGALNACT2, CIAO3, PROZ, PODNL1, ACR, ZNF157, GNRH1, KIF24, ZKSCAN5, DENND4A, NTN3, ZNF225, FAT1, HTR2C, RASA2, KANSL1L, AMBN, PYHIN1, NPY4R2, SOX2, TCP11, MCHR1,
ZNG1A, IFT70A, GCM2, SULF1, OR3A1, TUT1, PLCL1, RNF17, JHY, DRD1, TLX2, LGALS13, TSBP1, GPC5, ADAP2, CFAP68, GNAT2, LRRC15, ZC3H3, OR2C1, ADGB, PRKCE, SARS1, ADCY10, MARCHF2,
B3GALT5, EDN1, PELI1, SCNN1D, EFCAB6, SEMA6B, WFS1, RLBP1, INHBA, IFT54, ARL4C, CANT1, ARHGAP6, CCDC144A, IL33R, PDE12, KCNH1, WARS1, TREML2, CCL7, FOXD3, KMT2D, GNG13, TIGD6, PPP1R16B,
CAPN9, SLC7A2, CES3, HBP1, NXF3, TRO, GABRG3, ENTPD7, CELA2B, ZNF654, SLC25A30, ITIH4, PPEF2, PTTG2, CCRL2, OR12D3, CA4, MSH4, PRSS16, GJA9, NPVF, NEUROG3, LOC107985101, POU4F2, ADM,
SLC30A4, SPICE1, KLF13, IL17F, IFNA5, DGKE, USP27X, SLC2A4, MUC3B, H1-2, FAABTP, RASL10A, SPATA1, SENP7, SGTA, ZNF155, MKNK1, CRX, TES, SWAP70, IFNA7, PTGS2, GHRH, SORCS3, DOK5,
GRK4, PRND, MYO3A, TNFSF15, LHX3, FBXW10B, HILPDA, ADAMTS5, CRYBA4, PDHA2, ZNF550, CHRM5, FN3K, ADAM18, APOB, PRTN3, B3GALT1, PGK2, PROP1, RLF, OR2B6, C5, OR2W1, UBQLN2, RAB8B,
MOBP, WBP4, RNMT, CDC34, IL9, JUN, ZNF250, C8G, LAP3, PTPRD, MROH9, TCEANC2, BMP6, CDH9, MORC1, CYB5R2, PDE6C, MAPK11, ZNF804A, TEX15, ART4, SEPTIN4, CHRM2, RASL11B, FAM110B,
VN1R1, SLC4A3, TAS2R16, FGF20, SCN11A, VPS50, PSG11, APBA3, PRAMEF13, RAG1, OXT, ADCYAP1, TLL2, TMC7, GNRHR, TESK2, MTNR1A, CXCR5, IFNA1, VEGFA, CBARP, XIAP, LOC102723996, RYR3, MFAP3L,
RAD21L1, ABCB6, INSL6, TAPT1, GJA5, ATP1B4, FAM135A, ZNF407, HIVEP1, MON1B, TAS2R8, CCL20, MMP24, GPR6, TRPC5, GALNS, GNGT1, ZPBP, TTC22, PEX5L, TTC21B, CNTN5, KIAA0408, COL5A3, KCNV2,
RFPL3, MMP13, PLA2R1, PRKG1, SPINK4, PHAF1, TAAR2, CTC1, BMP15, H2BC11, SERPINB10, SIGLEC6, OR7A10, GPRC5D, HYI, ATXN3L, CDKL5, APOA1, SPACA1, ZNF81, OR2B2, TNN, OR11A1, SMIM40, MYL9,
TAS2R3, RAB21, PAPOLB, CYLC2, COL9A1, FAM131B, GJB4, CCDC121, SLC26A1, BCO1, SEMA7A, ASXL3, MMP17, LUZP4, MYF5, SCRT1, TSPAN2, GRPR, CLCN4, LOC102724652, GOLGA6B, STRN, PPARGC1B, DNAJC28, MATN1,
IL1R1, GUCY1A2, SH2D3C, ZNF391, SMIM5, NOX3, FBXL7, RAD52, IL22, HEY2, DRD3, COL11A2, MTMR10, CCKAR, OR2J2, EYA3, IRF7, PLIN2, LRTM1, FEZF2, SCN3A, ZFP2, LDLRAD4, FGF5, IL17RB,
OR10H2, MMP9, SCARF1, ACOXL, AGAP2, CRLF2, TULP2, ERN1, DNAI7, CORT, ADAMTS12, MGAM2, PCDH17, CACNA1C, ADGRG3, PIK3CA, RYR2, SLC4A5, YIPF1, THBS4, SLC7A7, NEU2, LCOR, MGAT4C, SLCO1A2,
EGR4, GNAT1, C3AR1, PLSCR2, AMBP, SLC5A4, OR2J3, KNL1, NUPR1, SMPD3, SLC6A9, CNGB1, PACS1, OVOL3, P2RX2, TRHR, ADAM29, GPR68, KIAA1614, HID1, ERO1B, ZNF222, CHRNA10, SLC1A4, FGF8,
PCDHGA9, QPCTL, GBX2, MYRF, PSG2, DLX5, TRIM46, SERPINI2, PACC1, MDM4, SOX5, CRHBP, BACH2, TAS2R9, TNFSF4, FAM90A1, UCP1, PDYN, H2AP, CAMTA1, PPP2R5E, MOG, RAB30, TNFRSF10D, KRT12,
CHRNA6, ZBTB3, WSB1, SUPV3L1, TNP2, AIFM2, H2AC6, ZNF442, SLC11A1, BMP4, GRK3, ASIC3, ZNF197, PEDS1, ZNF440, DDX4, MMP1, CAPN11, BRAF, GPRASP1, PLCH1, OCM2, CEBPE, ZNF460, TMEM140,
IRGC, POU6F2, IL23A, BTC, BTNL2, GMEB1, FBN2, KCNJ10, HAO1, EPYC, MAGEB4, IFNA10, HSF1, SLC34A1, EN1, CEP152, TCF7L1, FAM13C, CYP7B1, VCPIP1, SHH, GTPBP2, GK2, HBEGF, LPA,
MMAB, A1CF, PTGIR, CEACAM4, STAG3, GABRQ, KLHL36, PPIAL4H, KDM4D, OR1A2, PBOV1, ASCL3, MTHFD2, BRSK2, FBXO46, DNAH6, OR1E2, RCVRN, ZNF426, MCF2L2, DIPK1A, FARP2, DNAH17, PLGLB2, BCL2A1,
RBM41, CNTNAP3B, SPRED2, MC3R, CTAGE1, SEMG1, CCNL1, GPR137B, DLX6, RRH, RBP4, CYP26A1, SERTAD2, DPYSL4, HCN2, RBMXL2, IL37, SCGB1D2, MMP15, TRIM23, KLC3, BCL2L11, KLF8, LRRC32, NCF2,
SLC35F5, OMG, P4HA1, OTC, SHCBP1L, ZNF711, GRIN2B, KCNIP1, ANXA9, GRM6, CAMK4, SH3TC2, VSIG2, APOBEC1, CPSF4, ATP8B3, OR2F2, HOXD3, ZNF506, PCDHB1, SPTA1, ADRA1A, AP4E1, TEX28, FGFR4,
SPATA31C1, GFM1, MOCS1, RORB, TTLL4, LYZL6, TNF, CDH20, VHL, PHF21A, MAU2, TDRKH, BPY2B, PLEKHA8, PPP1R14D, TRIM10, DAO, ACHE, MPL, PPARD, GARS1, ZBTB33, KCNJ4, H1-5, SLC44A1,
CEBPG, CARS1, GRID2, PSPN, PLEKHO2, SAMSN1, ARHGAP28, CDY1, SLC36A1, PRELP, ZNF696, OPN1MW3, TSHR, TLL1, LOC100996750, IL11RA, GRIA4, DLX4, KRTAP2-3, VPS16, IFNAR1, PF4V1, HCN4, OPTN, COQ8B,
TRPC6, KRT83, ASCL2, TNMD, GHSR, CDIP1, MMP27, CSF1, HOOK3, PDE6B, MC4R, HOXD12, CCL2, SBDS, BPI, BRDT, MAN2C1, KCNAB1, SGCD, GSC2, IL18R1, SLITRK2, AKR7A3, RAB43, MC5R,
ZNF287, KCNJ9, ABHD8, A4GNT, CERS4, PDCD1LG2, NRP2, MAPRE2, GRIK3, AKAP3, ADAMTS2, MAP1LC3B, PPP1R9A, CHRNA3, DLGAP2, H2BC9, SNTG2, ASGR1, CACNA1G, RNF32, ZNF221, ELL, KLHL25, ORM1, RSAD2,
CLTCL1, CRYBB1, TRIM15, AMOT, EFNA2, DBF4B, NABP1, GCNT4, COL19A1, PCDHGA1, ZNF10, ABCC1, SOX17, TSKS, GMPR, OR1D4, CYRIA, KIF26B, SLC5A12, TMOD2, NRDE2, KRTAP9-9, ADRM1, GFRA4, TP73

Decreased expression (1000):
MYC MSMO1 ADI1 PCNA UQCR10 SESN1 UBE3C TIMM9 KIF20A CDC20 CCNB2 PSMG1 POLE2 TARBP1 IARS2 TSPAN3 HDAC2 ELOVL6 ANXA7 NIPSNAP1 TSEN2 CPNE3 BLCAP HMGCS1 INPP1
PYGL DCK GRWD1 FABP5 TM9SF3 S100A4 PLK1 CCNA2 SYNE2 STMN1 SDHB CDC25B SH3D19 TSPAN6 NLRP2B TMX1 ITGAE ETFB MRPS2 TMEM50A COQ2 PPA2 LDHD LBR PSMB8
HEATR1 MAPK13 SEMA4D GLOD4 ABCE1 TMEM43 ASCC3 MPZL1 NME4 PGM1 TOP2A HEATR3 ARL6IP5 MRPL3 CRTAP MRPL12 NNT FPGS EAPP AKT1 RUVBL1 LYPLA1 BIRC5 PCCB RPA3
CSTF3 PRPF4 FDFT1 PSME1 DLGAP5 B4GAT1 MAD2L1 PIP4K2B NT5DC2 OXCT1 PUF60 CISD1 RWDD1 PEX3 GPD1L FKBP3 SUV39H1 AP5M1 FASTKD3 MGST2 SKP1 TFB1M PMPCA DDIT4 GALE
GTF2A2 PMF1-BGLAP PLS1 SACM1L LRBA BASP1 ICAM3 PDHB MDH1 RHOT1 SPTSSA CTSW TMCO1 NIT2 UBA3 SMARCD2 ADH5 NPR2 NIPSNAP2 OXA1L TACC3 HOXA5 STUB1 LGALS3BP APPL1
DHX29 MCM3 COG7 ZNF185 TATDN2 SUCLG2 GOLPH3 PGRMC1 PRCP ADO PPP2R1A GALNT11 DOLK SRSF2 SKIC8 TASOR COASY C1QBP COQ3 C1GALT1C1 SLC25A46 RMI1 COA3 AURKA ANAPC1
MRPS7 TRIM32 SPPL2A HSD17B12 MCM9 PUM2 MRPS30 CENPA SLC22A5 CAB39 CST3 TBP C2CD5 EIF3I NUP133 TMEM33 TSPAN14 GFUS PAFAH1B3 PRMT5 ZNHIT3 PSRC1 PPARG TCTA PSMD8
HMGCR TSPAN4 CKAP5 MED4 PARP1 UBR7 ASAH1 CTPS1 UTP20 CHMP6 CRYZ CDCA4 NUP43 CDCA3 TMEM267 DNAJC15 SRPRB HADH NHP2 DDX46 GRSF1 ANKRD10 GSTA4 SIGMAR1 ENTREP3
IDH3A SUCLA2 ISCA1 POLR2F SLC37A4 RSU1 ACP6 ECHDC1 TUBGCP4 MRPL19 IDI1 SLC41A3 HYAL2 WDR12 BMPR1A SSNA1 SUPT16H YTHDF2 TMEM109 CTSC FAM216A NIP7 BTN3A2 G3BP1 VRK1
MRPS16 SCYL3 NDUFA8 IGFBP7 MRPL33 SLIRP PTPN13 LYRM2 GET1 LAGE3 TGFBR2 HSD17B11 LARS1 ADRB2 DNAAF2 PAIP1 PTGES STOM RYK TMED3 CPVL NSDHL HACD3 HSD17B10 IPO4
CDK1 DNAJC24 HSD17B7 CDKN3 TDP1 CD46 ATMIN TMEM165 COMMD3-BMI1 PBK ATP5MC1 REEP5 BRD3 CHEK2 NDUFA3 NAT10 UBE2G2 CDKN1B SLC25A11 CKAP2 NDUFB1 CDC123 PFAS SLC35F2 KDM3B
WDR43 PRKAG1 NEDD8 PRPS2 CD58 COG2 TOP2B PHF2 NDUFC1 ALDH18A1 PCMT1 SRSF3 POLR3K ABCF3 ANKRD17 ACYP1 NOC3L ZDHHC6 BPIFA1 XPO6 MAT2A ERMP1 EIF4E WDR3 TRIP6
FLOT2 XPO1 ALDH9A1 PRMT3 CUTC PRMT1 KDM1A TXNDC9 TSPYL1 CAPNS1 HDAC1 PCBD1 BUD23 CSK DNM1L R3HDM2 AKAP11 ENTR1 PRKAR1A ASF1A GLB1 SCARB1 MRPL58 BLVRA NDUFB6
RBM14-RBM4 SERPINB3 DHCR7 CDK4 THOC7 TMEM147 PDSS2 SYPL1 POLR2L GMPR2 RNF130 TRAPPC3 IBTK HACD1 ODAM NPLOC4 LAMC1 GDE1 TOMM22 G6PC3 TCFL5 OSMR HACD2 CDK2AP1 NELFB
DENR KRT14 TMEM168 PPP2R3C HNRNPR BMS1 DPY19L4 RBBP4 ADNP UNC13B FOXC1 ACOD1 COMMD10 WDR82 NEK7 GTF2H5 TRMT61B ZDHHC24 UQCRFS1 BCLAF1 KDM5D STOML2 KIAA0586 MEMO1 SEC23IP
TSC22D3 RBMX PHKB RPS4Y1 FBXW4 ENOPH1 CH25H RALGDS KIF23 DCTD TSKU UNC119B MKRN2 GEMIN2 ZBTB24 TUFM SATB1 JPT1 MECR STAT3 CYP51A1 CIRBP DAG1 SPTLC1 CENPB
ENDOG PARP4 METTL9 GNG10 UBP1 UQCRC2 CBR1 GRHL2 DTYMK TM9SF1 DEK CEBPZ DARS2 PITRM1 BTBD1 TRMT11 GYS1 RUVBL2 POLR3E CASC3 PSMA4 CYCS MAK16 CDC42SE1 GCSH
GET3 EIF4EBP3 GIPC1 WDR77 LOC124908558 SNRPB LY6D CCT7 HOXA10 HARS1 SLC25A2 MAGED1 POLA1 FASN BUB3 IARS1 DYNLT3 MIS18A EXOSC5 DCPS UBE2E1 SF3B3 FBXL5 SLC26A2 HNRNPA2B1
ANXA2 PPP1CB NSMAF HMGB3 PIH1D1 DLAT FERMT1 GNL3 RPP40 KRT10 CAPN7 AKAP7 SPC25 SOAT1 RETREG3 FKTN ELAVL1 XPNPEP1 MYCBP DSG2 CETN2 TMEM106B OGFOD1 APEH SLK
ANAPC5 TRIM44 CBX3 BRIX1 MRPL34 BID ALDH3A1 EXD2 ZBTB35 ESD TRIP13 UQCC1 RAD23B AQP3 NCAPH COMMD8 SEPHS1 TRAPPC4 ZNF451 RPP30 KCTD3 NUSAP1 TIMM8B CENPE APOO
UNC93B1 SEC23A RANBP6 CDC25C TMEM126B CD320 THEM6 MDN1 SNUPN BICD2 AP2M1 DPH2 TFB2M MAP3K6 PIAS3 IMPA2 TMEM14A PIK3R1 RNPEP SCAP BAHCC1 HNRNPF NDUFA7 STX10 FCER1A
JADE2 RAN FXR2 MRPS27 WDR1 TPCN1 MPZL2 SYNCRIP EIF6 SGPL1 URI1 RITA1 TPX2 PPP1R8 ZMYM3 EHBP1 RAB11A ARL6IP1 RLIG1 CSE1L POLE3 KDELR2 HSPA14 MBIP THAP11
PCDHB16 MAPKAPK3 SRSF7 KHDC4 EVL TUSC3 PRC1 SMYD2 RDH11 LAMA2 NOLC1 NSMCE4A USF2 COX16 RBM47 SKAP2 ALDH3A2 PALB2 SMAD5 RUSC1 NUP210 COQ8A CDC40 ADGRE5 AMDHD2
SNRNP25 SAMM50 MRS2 FBXO34 NOL8 APRT PUS1 BAZ1A DEAF1 DHRS4 POLDIP2 HLTF MAPK9 PHB1 RSAD1 LSM2 ELP4 MRFAP1L1 LAPTM4B SNRPF CCL21 SNRPD2 UBB STX17 NDUFS1
TEFM YME1L1 MAP3K5 TUBGCP3 ACACA PSME3 PSMD10 BCKDHA SLC19A2 TTC19 DHRS11 NARS2 MAP3K4 DMAC2L F8A2 ABITRAM MOAP1 MEAF6 RBKS ZNF83 CHL1 SLC30A9 RAB4A ZNF207 NPC2
HSPBP1 PTER IRAK1 CAPZA2 SLC25A12 ANP32E NAA15 JPT2 AUH RXYLT1 TRPC4AP RTCB ITPA SNX5 HNRNPAB PRDX1 IL18 MARCHF7 PPP2R2A MRTO4 USP14 MICU2 TCTN3 PLAC8 ERCC6L
FUCA1 LSM4 FN3KRP SAMHD1 TBC1D4 RHOA SCAMP2 HMMR RABEPK ALG5 NELFCD PPP1CA PRNP UCKL1 IPO5 SLC17A9 PPIE COPS4 INTS3 TMSB4X ABHD10 HACL2 CKLF-CMTM1 TRIAP1 PEBP1
TNS2 POLG2 XPC DUS1L PIK3R4 ZNF428 MTDH CD81 S100A11 ATP5PF UBE2K BCS1L MRPS35 EXOSC9 AP1AR CCT3 CPPED1 PRELID3B ARGLU1 CMC2 RPL39L PTCD3 EMC8 PRUNE1 SREBF1
U2SURP RPRD2 ECH1 TCERG1 SEC61A1 SMC4 ADGRE2 LEPROTL1 APOLD1 MRPL39 LYSET PTPN20 IDH1 UXT SELENOT SDHC AIMP2 IFITM2 NAE1 DECR1 NPY ATP1A4 ZMPSTE24 GPX3 LDLR
RAI1 ELAC2 IDE GMDS NUP54 NOL11 NUDT9 COPS7A PSMB3 PEX7 ERLIN1 ITGB3BP PSMD12 UQCRC1 UROS RCAN2 TBC1D16 BRD3OS MRPL24 LDLRAP1 SLTM PISD DIMT1 NOP56 MRPL57
RNF220 HNRNPA0 PEX11B NAAA NUP42 ZNF106 NPTN MRPL42 INTS14 KPTN POLR1A CREG1 CNIH1 SAR1B BEX3 NOP16 PCTP RBM23 ECD MCMBP GTF2I BRCC3 RPRD1A PPIC TIMM13
CCNF SDHD PNPO ALG8 MSRB1 ATP5F1C GADD45GIP1 CPSF6 LAMTOR2 FKBP5 SOAT2 BST2 PTPRA S100A2 SHMT1 CCNC HPS6 RACGAP1 SPDL1 RCOR1 DHX15 PMS1 MRPL9 PPP6R1 RBM3
SDHAF3 GALNT14 ETV4 TMOD3 RRS1 DKC1 HNRNPDL DCTPP1 TRAM1 SPINK2 MRPL17 NOAZFP DDX54 GAPVD1 PRDX4 YWHAB UQCRQ THAP12 SRRD CLCA2 PSMB6 NUP85 EPHB2 FXN TOMM6
MRTFB INPP4B SDAD1 GART AGTR1 ANO10 PARP2 SNX17 ZMYND11 LACTB2 URM1 HDDC2 TSEN34 TBC1D9B SLC52A2 LRIG3 TASOR2 KIF4A APOBEC3C ATRIP PHF11 SPCS1 MXRA7 PDSS1 PLIN3
ALG6 NXT1 NISCH UGCG OSGEPL1 SETD1A NDUFB3 SRPX IFIT5 SNX24 RPS6KA3 INTS9 CUEDC2 TRIOBP LIN7C VMP1 PAGR1 GTF3C4 TSNAX MLEC TMPRSS11D LCMT2 METTL8 FIS1 ZNF761
DCTN3 PIMREG KIF11 DOCK1 STK11 MACROH2A2 IGFBP6 RSRC1 GGNBP2 MICALL1 ATP6V1G1 ATP5F1A SCGB1D1 SET GTPBP8 THTPA SLC25A5 NUP205 RFC2 PDCD6 INTS12 NEK9 RNPS1 AKAP10 DROSHA
GSTP1 ACSF2 ATP6V1A CD59 PAXIP1 PPIP5K2 TASP1 SH3YL1 DEXI VDAC3 UCHL5 SRSF9 RNF103-CHMP3 SLC39A4 VBP1 ASF1B CCT6A USP7 WAPL USP33 SLC31A1 CAPRIN1 CD47 NEIL3 CRLF3
DCPH1 ICMT CLNS1A AFG3L2 DHTKD1 URGCP SUB1 NECTIN4 HEXIM1 TOMM20 LASP1 PTS EXOSC4 AASDHPPT GCDH RPS15A HIGD1A OXLD1 CARS2 ATP13A2 SELENOF SCML1 TRIM6-TRIM34 SCD CHPT1
ERH DCBLD2 COL4A2 SHOC2 SREBF2 SLC25A32 ATP5IF1 PRPF19 EML4 GALNT12 ENG WDR6 EIF3B ARL10 SLC27A2 METRN CCNB1IP1 FZD6 LRIG1 PITPNB HMGB1 PRKDC VKORC1 PROS1 UBE2C
COX11 NDUFS3 RRP1B TBC1D2B ACOT7 ANP32A SRP9 VWA8 ACSL1 TMEM14B GATD3 CENPN HNRNPD GINS2 ALDH1A3 GRID1 ARFIP2 EBNA1BP2 PEX10 SHPK STATH GIN1 GRAMD4 NYNRIN DNPH1

Set: CRCGN016_MCF10A.TP53.M_24H:A17
cb7950998 perturbation at 24 h in MCF10A.TP53.M (Carcinogenome)
